# BRD-K51275565

Organism: Homo sapiens
Source: Harmonizome dataset LINCS L1000 CMAP Chemical Perturbation Consensus Signatures
Set type: small molecule perturbation
Association: gene-small molecule associations by differential expression of gene following small molecule perturbation
Measurement: gene expression by L1000 assay

Increased expression (289):
EPRS1, NUCB2, GPR75, ADCY7, LPAR3, PDIA6, TOX, MBD1, OVGP1, EPHA7, TMEM97, SEL1L, HMBOX1, PGRMC1, GABRG3, PTTG1IP, LRAT, LMO2, CNTN6, SLC46A3, CDC14A, DRICH1, CYSLTR1, SMPDL3B, UBE2A,
YTHDC2, SH3TC2, SLC39A8, TOMM20, PIGG, CORIN, CLIC4, MYH15, SLC9A7, ARHGEF26, MRAP, SEC31A, FMO5, SPAG9, SLC35B1, EIF1, KLF8, PIP, FAM163A, PPP2CA, NAGA, ANKS1A, TBCB, ELOVL5, ATP2A2,
KIF13B, PRKX, TTC13, CCDC198, GNRH1, OLAH, PARD6B, ZNF695, MAN2A1, STK17A, OR2B2, GP2, HSD17B4, UXT, GRB10, BTC, AGTPBP1, CDK7, SMIM14, TMED10, ABI3BP, TOB1, ATP6V0A2, ZNF81, ABCA12,
IL37, CMKLR2, TNFRSF10B, SCN10A, CRELD2, HTATSF1, LRRC8B, LRPAP1, RAD21L1, TLR2, ICAM4, AVIL, MAN2B2, PCYOX1L, RPN2, RUNX1T1, SIGLEC6, H2BC15, BRCA2, GOLGA5, SH2B3, NOX3, CLIP1, IL3, HLA-DQB2,
KCNJ14, LRRC59, SEC23B, CPEB3, UBR7, PDE12, CEP55, RBM39, ACSM1, ARF1, HLA-DQA1, SKAP1, TPM1, EMC7, LINC00588, APAF1, ZNF682, DST, ADGRV1, LCP1, NAA16, GCM1, YWHAB, SEL1L3, PPIP5K2,
PRSS12, JAKMIP2, ARSD, NKTR, MYEF2, PCDH17, SCGB1D1, CREG1, CRHBP, LOC730101, SF3B1, RAVER2, DPYSL2, RSRP1, IL20RA, ENDOD1, CCNA1, MCFD2, SSR2, CEP295, CEP41, PANX1, ANOS1, CX3CR1, BTAF1,
DPP4, RPA4, USH2A, RSF1, UBE4A, CA5B, SCN7A, SSR4, HERC4, RNF4, GOLPH3L, COPB1, CCDC28A, ATG10, OPN1SW, SCN11A, SPIB, EIF2S2, CYP2J2, PIP4K2A, RALGPS2, ITSN2, PRSS1, NUP88, HTATIP2,
HSP90AB1, TAF4B, MON1B, COPB2, KHDC4, MBTD1, PIK3R4, UBR2, DCHS1, EZR, KIF16B, SKIC3, MS4A2, ARHGAP24, RSRC2, ME1, SLC9A6, ASTN1, PAM, DEFB1, GSTA3, SPATA6L, EMC2, APC, PLAG1,
SYNE3, ITGA4, TASL, KCNS3, PEX1, NEK1, IMPG1, SERPINI1, ZBED4, TMED5, REEP5, EDRF1, KLHL29, RAPGEF2, HNRNPA3P1, QPCTL, KNL1, SOX11, EAF2, SPAG6, RPS6KA2, PDE4DIP, GHITM, NTRK1, PIGA,
SHANK2, SH2D3C, MORC1, ARMCX1, PPT2, SLAMF1, THBD, PABPC3, RAPGEF5, ANAPC5, H2BC5, IARS1, PTCH1, GAN, ZMYM5, GRK4, PTGER4, STX3, FRMPD1, PRDX4, KCNH6, ZNF80, TNFRSF10D, ITPR2, DDX1,
IL1RAPL1, EXOSC1, SLC2A9, CHST4, TLR7, BLTP3B, CLINT1, NMRK1, PTER, UBA52, IRAG2, SCAF4, SECISBP2, CTNNAL1, GLRX, RET, BTF3, SCTR, LARP4, ACOXL, ERC1, IL18R1, BEX4, MRPS30, TRPV1,
EDEM2, IFI44L, PPA1, RGS9, RBMY2FP, CCNG1, TRAPPC2, DAD1, HOXB2, SACS, PRG4, ATM, STAMBPL1, DYM

Decreased expression (335):
BMP8A MZT2A HOXD9 RHOB TRIM17 CCDC85B KIF5C COL18A1 SMARCE1 NADK CRHR1 ARF5 CHRD SLC25A11 SNAPC2 JMJD7 KCNJ6 PGM5 PHB2 MEPE VEGFB DMTN TM4SF20 ARL4A CFAP410
FAM53B ACOT11 CHMP4A FPGS EGFL7 KDM4B LYRM9 PRKAR1B KRT33A TLE5 PDE8B PARD6A SPHK1 PDXK SNN ROM1 B4GALT2 GRM1 METTL1 NEURL1 ATP5F1D TSSC4 WTAP DPY19L1P1 NQO1
GPD1 NXPH3 MSL1 MTG1 MNX1 PKP3 ZFYVE9 SNCB RAB31 MUC3A ALKBH4 HR CAMK2N1 HIRA MR1 LIPE LRFN4 ANGPTL2 ARRB2 AGAP2 ARFRP1 PDAP1 PDE9A IL1RN LRP1
GPR35 CIRBP RPS6 NRXN2 ZNF282 CCDC134 GPR162 TMEM151B MMP12 RUSF1 CTDSP2 PLCH2 IPO8 FAM153A CDH17 ALX3 SHANK1 GIT1 HSPB7 UBXN6 PLCB2 CTDNEP1 G0S2 GPR132 PIEZO1
NINJ1 RPS14 GRK6 MEGF6 CLBA1 ACADS EXOSC4 STK11 MAZ RAB23 IDUA IFNB1 MKS1 BRD9 DIO2 KIFC3 PIP5K1A ADORA1 VRTN OLFM4 MRGBP CRYBB2 C5AR1 MCRS1 TRAPPC14
CLDN15 CASP5 RHOF EPS8L3 CXCL3 NR2F6 RABL6 SEMA4G LSM14B QTRT1 P2RX2 C2orf72 ATP8B2 TLE2 PHYHIP LLGL2 RHOC COL1A2 TWF2 TCIRG1 GAS2L1 DEFA5 LSM4 MLST8 BTBD2
RAB11FIP3 HIP1R UEVLD FURIN CRIP2 STOML1 OXCT2 DEXI AGRN SEC23A GABRD ADAMTS13 WDR82 CDH10 CIDEC DYRK1B FASTK MRTFB FPR2 ATP5F1E PNPLA2 SLC11A1 PPP1R17 ARHGAP6 ANAPC2
MAPKAP1 PARP3 GPS1 GBX1 TBKBP1 PPCDC NCKIPSD SPEG TCF3 IRF2BP1 RCC1 KDM5C VAX2 PTGES2 SZRD1 H1-10 PFKL IER3 HTR1D EDN2 FOLR3 GPR137 PTPA CAPN10 MINK1
YIPF2 CNN2 EMC9 RPS13 ZBTB7B MAP3K6 PLA2G7 RAB11B NLGN3 PKP1 NUP85 ABCA2 ZNF134 SLC30A3 YBX2 BLTP2 PSMB2 VPS9D1 LAMA5 TMEM106C SLC5A2 DNAJC22 MMP14 CAMTA2 PTK7
TFAP4 ADTRP CBY1 RAD51B IFT56 ELK4 MARCKSL1 CHD8 SENP3 PRAF2 NR2F1 SPTBN2 TOMM40 RMND5B SLC26A10P BIRC5 MMP9 THOP1 COL4A2 GRWD1 POLG IKBKG PDLIM7 NAP1L4 PTMS
ACP2 RXRA DVL1 FKBP6 HOXD11 VSTM4 MTCH2 THAP7 B4GALNT1 CFAP69 ARHGEF10L MRPL46 NELFB PCSK1N SPI1 CRTC1 GABRA1 RALGDS TMEM106B DTX3 PTDSS2 HGH1 CDC34 SNCAIP ABHD11
PNKP CIC DPF1 HTR6 RPS21 SBF1 TAF6 ASGR1 AMD1 ZNF324B DPY19L2P2 CAMK1 PLEKHO1 LEP CYTH3 ZNF512B CIB2 MEX3D PIP5K1C AGPAT3 SFN DDX51 RIC8A S100G PRKCSH
AAGAB MLXIPL COL1A1 CDHR2 RPS15A ZNF219 TAOK2 DIXDC1 ACTR3B MED9 REG1A PEX10 KRI1 CTDSP1 UCKL1 SLC8A2 COA3 ZNF692 RFC2 ZSCAN2 B9D2 TREML2 NUBP2 TMEM223 ATP5MF
RNF146 OAZ2 PICK1 OR1F2P CD28 B4GAT1 EFNA3 SCMH1 ASIC4 MBD3
